BRD-K04548931_-666_MCF7_24.0_h_10.0_um
Homo sapiens, Harmonizome dataset LINCS L1000 CMAP Signatures of Differentially Expressed Genes for Small Molecules

Set type: small molecule perturbation
Association: gene-small molecule associations by differential expression of gene following small molecule perturbation
Measurement: gene expression by L1000 assay

Increased expression (84):
1060P11.3, ABHD4, ALDH1A3, ALDH5A1, AMFR, ANXA1, ANXA4, APLP2, BACE2, BLNK, BTG3, CADM1, CAV1, CD72, CEP70, CHN1, CKB, CLC, COL5A2, COL6A2, COLEC12, COMP, CREM, CXCL8, DAAM2,
DAB2, DNAJC6, DPYSL3, ECM1, EPHX1, FGFR3, FGFR4, FST, GABARAPL1, GAGE3, GLUD2, GLUL, GPNMB, GRIA2, GSTM3, H1-2, HBB, HCAR3, HLA-DQA1, HSD17B4, IDS, IFI27, IFITM1, IGFBP7, IL13RA2,
IL1R1, MAGEA3, MAOA, MAP7, MARCHF2, MCOLN1, MEIS1, NDRG2, PCK1, PCSK1, PLPP1, PLXNB1, PRAME, PRKAR2B, PSAT1, RAMP1, REG1A, REG3A, S100A4, SERPIND1, SH3BGRL3, SPARC, SPARCL1, STC1, TGFBI,
TMBIM1, TMEM158, TMEM47, TSPAN7, VGLL1, VNN1, VTCN1, XIST, YPEL5

Decreased expression (97):
- NUP62 (nucleoporin 62)
- GATA3 (GATA binding protein 3)
- SLC16A3 (solute carrier family 16 member 3)
- MRPS35 (mitochondrial ribosomal protein S35)
- NFIB (nuclear factor I B)
- UGCG (UDP-glucose ceramide glucosyltransferase)
- CSK (C-terminal Src kinase)
- TSPYL5 (TSPY like 5)
- CX3CR1 (C-X3-C motif chemokine receptor 1)
- PRP4K (pre-mRNA processing factor kinase PRP4K)
- IER3 (immediate early response 3)
- KRT14 (keratin 14)
- HSPA8 (heat shock protein family A (Hsp70) member 8)
- UQCRFS1 (ubiquinol-cytochrome c reductase, Rieske iron-sulfur polypeptide 1)
- PUF60 (poly(U) binding splicing factor 60)
- ZNF146 (zinc finger protein 146)
- MARCKS (myristoylated alanine rich protein kinase C substrate)
- POU2AF1 (POU class 2 homeobox associating factor 1)
- PRKCD (protein kinase C delta)
- CDKN1B (cyclin dependent kinase inhibitor 1B)
- GNAS (GNAS complex locus)
- EIF5 (eukaryotic translation initiation factor 5)
- BHLHE41 (basic helix-loop-helix family member e41)
- EIF2AK3 (eukaryotic translation initiation factor 2 alpha kinase 3)
- PEG10 (paternally expressed 10)
- SPDEF (SAM pointed domain containing ETS transcription factor)
- ARF6 (ARF GTPase 6)
- CKS2 (CDC28 protein kinase regulatory subunit 2)
- CCNB2 (cyclin B2)
- PPM1D (protein phosphatase, Mg2+/Mn2+ dependent 1D)
- PLCB4 (phospholipase C beta 4)
- CHERP (calcium homeostasis endoplasmic reticulum protein)
- CCNA2 (cyclin A2)
- TIMM9 (translocase of inner mitochondrial membrane 9)
- SYNCRIP (synaptotagmin binding cytoplasmic RNA interacting protein)
- SCGB2A2 (secretoglobin family 2A member 2)
- ABCF3 (ATP binding cassette subfamily F member 3)
- RETREG1 (reticulophagy regulator 1)
- GDI2 (GDP dissociation inhibitor 2)
- CCDC59 (coiled-coil domain containing 59)
- JCHAIN (joining chain of multimeric IgA and IgM)
- PCNA (proliferating cell nuclear antigen)
- TBP (TATA-box binding protein)
- DLGAP5 (DLG associated protein 5)
- PPFIBP2 (PPFIB scaffold protein 2)
- MYC (MYC proto-oncogene, bHLH transcription factor)
- MGAT2 (alpha-1,6-mannosyl-glycoprotein 2-beta-N-acetylglucosaminyltransferase)
- AURKA (aurora kinase A)
- TMEM176B (transmembrane protein 176B)
- PLK2 (polo like kinase 2)
- DNAJB1 (DnaJ heat shock protein family (Hsp40) member B1)
- TNPO1 (transportin 1)
- VAPA (VAMP associated protein A)
- GALNT6 (polypeptide N-acetylgalactosaminyltransferase 6)
- B3GNT1
- DDX39A (DExD-box helicase 39A)
- NFKBIA (NFKB inhibitor alpha)
- MLPH (melanophilin)
- SUV39H1 (SUV39H1 histone lysine methyltransferase)
- EZH2 (enhancer of zeste 2 polycomb repressive complex 2 subunit)
- MAPK6 (mitogen-activated protein kinase 6)
- TOR1A (torsin family 1 member A)
- RPL36AL (ribosomal protein L36a like)
- HSPA6 (heat shock protein family A (Hsp70) member 6)
- KRT7 (keratin 7)
- MYBPC1 (myosin binding protein C1)
- XBP1 (X-box binding protein 1)
- POLE2 (DNA polymerase epsilon 2, accessory subunit)
- HEY1 (hes related family bHLH transcription factor with YRPW motif 1)
- PADI2 (peptidyl arginine deiminase 2)
- KCNN4 (potassium calcium-activated channel subfamily N member 4)
- PLPP3 (phospholipid phosphatase 3)
- MED13 (mediator complex subunit 13)
- BAMBI (BMP and activin membrane bound inhibitor)
- GSPT2 (G1 to S phase transition 2)
- PARP2 (poly(ADP-ribose) polymerase 2)
- UBE2C (ubiquitin conjugating enzyme E2 C)
- NOP56 (NOP56 ribonucleoprotein)
- KAT6A (lysine acetyltransferase 6A)
- CDC20 (cell division cycle 20)
- CXCL14 (C-X-C motif chemokine ligand 14)
- NSG1 (neuronal vesicle trafficking associated 1)
- H4C3 (H4 clustered histone 3)
- GABPB1 (GA binding protein transcription factor subunit beta 1)
- WASHC4 (WASH complex subunit 4)
- BAG3 (BAG cochaperone 3)
- RRAS2 (RAS related 2)
- NXT1 (nuclear transport factor 2 like export factor 1)
- ARMCX3 (armadillo repeat containing X-linked 3)
- CD200 (CD200 molecule)
- POLG2 (DNA polymerase gamma 2, accessory subunit)
- IER2 (immediate early response 2)
- IGF1R (insulin like growth factor 1 receptor)
- GRWD1 (glutamate rich WD repeat containing 1)
- CA12 (carbonic anhydrase 12)
- KIF14 (kinesin family member 14)
- EAPP (E2F associated phosphoprotein)
